Organism: Homo sapiens
Source: Enrichr library HDSigDB Human 2021
Set type: gene signatures collected for Huntington's disease research
Resource: https://www.hdinhd.org/

Genes (412):
ABAT, ABCC12, ABHD3, ABLIM3, ABTB2, ACHE, ACLY, ACTN2, ACVR1C, ADAM12, ADAMTS19, ADAMTS3, ADCY5, ADORA2A, ADRA2B, ADRA2C, AHCYL1, AKAP9, ALDH5A1, AMIGO2, AMOTL1, ANKK1, ANKRD29, ANKRD6, ANKRD63,
ANO3, AP1S2, AREL1, ARG2, ARPP19, ARPP21, ARRDC3, ASIC1, ASIC4, ASPA, AVP, B3GALT5, B3GNT2, BAG5, BAIAP2, BCL11B, BCR, BEND7, BFSP2, C2CD2L, CA11, CA2, CACNA1H, CACNA2D2, CACNB2,
CACNG4, CAMK2B, CARTPT, CASKIN2, CCAR1, CCDC187, CCKAR, CCM2, CCP110, CD4, CDR1, CFTR, CHAT, CHGA, CHN2, CHRM2, CHRNA3, CHST11, CHST15, CKB, CLDN11, CLEC12A, CLIC4, CLIP4, CLMP,
CLSPN, CNP, CNST, COL7A1, CPNE5, CRYBG3, CYLD, CYP2S1, DACH1, DCLK3, DESI1, DLX5, DLX6, DLX6-AS1, DOCK10, DRAM2, DRD1, DRD2, DRD3, DSG1, EFHD1, EFNB3, ELMO1, ELMOD1, ELOVL5,
ENDOD1, ENO2, ENPP4, ENTPD3, EPYC, ERBB3, ERBIN, ERMN, ETNPPL, FA2H, FAM171A1, FAM184A, FAM20C, FGF11, FGF3, FNDC9, FOXP2, FRMD7, GABRG3, GAD1, GAD2, GATM, GBX1, GBX2, GDNF,
GDPD5, GJC3, GNAL, GNB5, GNG7, GPR149, GPR153, GPR6, GPR83, GPR88, GPRC5B, GPRIN3, GRIK2, GRM4, HOOK3, HPCA, HTR1B, HTR1D, HTR4, HTR6, HTT, ID4, IDO1, IGFBPL1, IKZF3,
IL20RA, IL33, IMPG1, INF2, INPP5A, INPP5F, INSYN2B, ISL1, ISOC1, ITGB1BP1, ITIH3, IVNS1ABP, JSRP1, KAZN, KCNA1, KCNA5, KCNAB1, KCNIP1, KCNIP2, KCNIP4, KCNJ10, KCTD1, KIF13B, KIF17, KLHL1,
KLHL13, KLHL2, KLHL29, KRIT1, KRT10, LBHD2, LDHB, LGR5, LHX5, LHX8, LINGO3, LONRF3, LPAR1, LRRC1, LRRC10B, LRRK2, LRRN2, LRRTM3, LRTM2, LYST, MAL, MAML3, MAP3K1, MARCHF4, MBP,
MCTP1, MDGA1, MEIS1, MEIS2, MME, MOBP, MTERF2, MYRF, NACC2, NDRG2, NDRG4, NEFH, NETO1, NEXN, NFATC2, NFYC, NGEF, NGFR, NKX2-1, NLRP10, NMBR, NSG1, NT5E, NTN1, NTRK1,
NTS, ONECUT2, OPRK1, OR2Y1, OSBPL8, PACS2, PAPLN, PATJ, PBX3, PCBP3, PCP4, PCP4L1, PDE10A, PDE1B, PDE1C, PDE7B, PDE8A, PDLIM2, PDXK, PDYN, PDZD2, PEG10, PEG3, PELI2, PENK,
PHACTR1, PHEX, PIK3C2B, PIP4K2A, PKD2L1, PLD5, PLEKHD1, PLEKHG4, PLK5, PLP1, PLPPR1, PLS1, POU3F4, PPP1CC, PPP1R1B, PPP1R2, PPP1R2B, PPP1R2P1, PPP2R2A, PPP2R5D, PPP4R4, PPTC7, PRIMA1, PRKAR2B, PRKCH,
PRR18, PTCH1, PTMA, PTPN11, PTPN5, PTPN7, PTPRVP, PWWP2B, QDPR, QKI, RAP1GAP, RARB, RASD2, RASGRP2, RASL10B, RBMX, REM2, RERG, RET, RGS2, RGS8, RGS9, RHBDL3, RIC8B, RIF1,
RRAGD, RTL5, RXRG, RYR1, RYR2, RYR3, S100PBP, SACK1D, SCCPDH, SCD, SCG2, SCGN, SCN4B, SCRT2, SEMA5B, SERPINA9, SERPINB1, SERTAD4, SEZ6, SFPQ, SH2D5, SH3RF2, SHISA8, SHISA9, SHOX2,
SHROOM2, SIX3, SLAIN1, SLC10A4, SLC22A3, SLC25A5, SLC29A1, SLC32A1, SLC35D3, SLC38A10, SLC4A11, SLC5A7, SLC6A11, SLC8A3, SLCO5A1, SLITRK6, SLMAP, SMARCD3, SMPD3, SOX1, SOX1-OT, SP7, SP8, SP9, SPATA13,
SPOCK3, SRGAP1, ST8SIA2, ST8SIA3, STARD10, STC1, STK26, STK32A, STRIP2, STRN, SV2C, SYNDIG1L, SYT6, TAC1, TACR1, TACR3, TBC1D16, TBC1D4, TBC1D8, TCF7, TESC, TGFA, TH, THEM6, TIAM2,
TMEM117, TMEM158, TMEM63A, TMEM91, TMOD1, TMPRSS9, TOMM70, TOP1, TPBG, TRAIP, TRIM59, TSHZ1, TSPAN2, TSPEAR, TUNAR, TXNRD1, UBL3, UFSP1, UGT8, UNC13C, UNC5B, UNC79, UPB1, VIPR2, WNK4,
WNT2, WSCD2, YPEL2, ZBTB20, ZDHHC14, ZFHX3, ZFHX4, ZIC1, ZIC3, ZNF207, ZNF503, ZNF516

Gene set: Down-regulated Genes In Cortex Of 6 Mon HD Q140 Mice Vs Q20 GSE78272
Study: GSE78272
